Gene list: Anethole trithione_HEC-1-A
Species: Homo sapiens
Database: Harmonizome dataset Tahoe Therapeutics Tahoe 100M Perturbation Atlas
Description: Anethole trithione perturbation in HEC-1-A cell line (Tahoe Therapeutics)
Set type: drug perturbation
Association: gene-drug perturbation associations by differential expression of gene following drug perturbation
Measurement: gene expression by RNA-seq

Increased expression (100):
- MYH9 (myosin heavy chain 9)
- VCL (vinculin)
- TJP1 (tight junction protein 1)
- WWC1 (WW and C2 domain containing 1)
- ZSWIM6 (zinc finger SWIM-type containing 6)
- INTS6 (integrator complex subunit 6)
- NCEH1 (neutral cholesterol ester hydrolase 1)
- ASPH (aspartate beta-hydroxylase)
- HSP90AA1 (heat shock protein 90 alpha family class A member 1)
- MPRIP (myosin phosphatase Rho interacting protein)
- TMSB10 (thymosin beta 10)
- TTC3 (tetratricopeptide repeat domain 3)
- HNRNPA2B1 (heterogeneous nuclear ribonucleoprotein A2/B1)
- ACTN4 (actinin alpha 4)
- PDLIM5 (PDZ and LIM domain 5)
- AEBP2 (AE binding protein 2)
- BRIP1 (BRCA1 interacting DNA helicase 1)
- EPB41L5 (erythrocyte membrane protein band 4.1 like 5)
- FNDC3B (fibronectin type III domain containing 3B)
- MACC1 (MET transcriptional regulator MACC1)
- PLEC (plectin)
- ALCAM (activated leukocyte cell adhesion molecule)
- SMAD3 (SMAD family member 3)
- EXT1 (exostosin glycosyltransferase 1)
- MYO1E (myosin IE)
- CCDC138 (coiled-coil domain containing 138)
- CSNK1A1 (casein kinase 1 alpha 1)
- PICALM (phosphatidylinositol binding clathrin assembly protein)
- PPP1R15A (protein phosphatase 1 regulatory subunit 15A)
- KRT86 (keratin 86)
- ZNF644 (zinc finger protein 644)
- ACTN1 (actinin alpha 1)
- PDIA5 (protein disulfide isomerase family A member 5)
- FLNA (filamin A)
- AGAP1 (ArfGAP with GTPase domain, ankyrin repeat and PH domain 1)
- ABTB2 (ankyrin repeat and BTB domain containing 2)
- SPTAN1 (spectrin alpha, non-erythrocytic 1)
- KDM6A (lysine demethylase 6A)
- SCFD1 (sec1 family domain containing 1)
- RPL11 (ribosomal protein L11)
- CTBP2 (C-terminal binding protein 2)
- LAMC2 (laminin subunit gamma 2)
- HIVEP2 (HIVEP zinc finger 2)
- CTNND1 (catenin delta 1)
- APLP2 (amyloid beta precursor like protein 2)
- NEDD4L (NEDD4 like E3 ubiquitin protein ligase)
- PPP6R3 (protein phosphatase 6 regulatory subunit 3)
- WWTR1 (WW domain containing transcription regulator 1)
- RABGEF1 (RAB guanine nucleotide exchange factor 1)
- BCAR3 (BCAR3 adaptor protein, NSP family member)
- HERC4 (HECT and RLD domain containing E3 ubiquitin protein ligase 4)
- MYO1D (myosin ID)
- SLC20A2 (solute carrier family 20 member 2)
- SETX (senataxin)
- GAPDH (glyceraldehyde-3-phosphate dehydrogenase)
- OSBPL10 (oxysterol binding protein like 10)
- CRK (CRK proto-oncogene, adaptor protein)
- VMP1 (vacuole membrane protein 1)
- EPB41L2 (erythrocyte membrane protein band 4.1 like 2)
- HSP90B1 (heat shock protein 90 beta family member 1)
- DSCAM (DS cell adhesion molecule)
- GOLGB1 (golgin B1)
- RPL35 (ribosomal protein L35)
- FUS (FUS DNA/RNA binding protein)
- ADAM32 (ADAM metallopeptidase domain 32)
- ECT2 (epithelial cell transforming 2)
- ATXN1 (ataxin 1)
- IQCJ-SCHIP1 (IQCJ-SCHIP1 readthrough)
- ATAD2 (ATPase family AAA domain containing 2)
- CLTC (clathrin heavy chain)
- SGMS2 (sphingomyelin synthase 2)
- LARP1B (La ribonucleoprotein 1B)
- SEC31A (SEC31 homolog A, COPII component)
- FLNB (filamin B)
- ANXA11 (annexin A11)
- ANKRD17 (ankyrin repeat domain 17)
- EHMT1 (euchromatic histone lysine methyltransferase 1)
- ANKRD11 (ankyrin repeat domain 11)
- EPC2 (enhancer of polycomb 2)
- NDEL1 (nudE neurodevelopment protein 1 like 1)
- CYSTM1 (cysteine rich transmembrane module containing 1)
- ARIH1 (ariadne RBR E3 ubiquitin protein ligase 1)
- RFC3 (replication factor C subunit 3)
- FNIP1 (folliculin interacting protein 1)
- RPS4X (ribosomal protein S4 X-linked)
- DNAJC3 (DnaJ heat shock protein family (Hsp40) member C3)
- RPL9 (ribosomal protein L9)
- AFDN (afadin, adherens junction formation factor)
- COG6 (component of oligomeric golgi complex 6)
- DPP4 (dipeptidyl peptidase 4)
- MBNL1 (muscleblind like splicing regulator 1)
- RCOR1 (REST corepressor 1)
- LRRFIP1 (LRR binding FLII interacting protein 1)
- OGDH (oxoglutarate dehydrogenase)
- ERBIN (erbb2 interacting protein)
- PLEKHA6 (pleckstrin homology domain containing A6)
- PCSK5 (proprotein convertase subtilisin/kexin type 5)
- MED13 (mediator complex subunit 13)
- LRCH3 (leucine rich repeats and calponin homology domain containing 3)
- CDK13 (cyclin dependent kinase 13)

Decreased expression (100):
- DCBLD2 (discoidin, CUB and LCCL domain containing 2)
- IGFBP3 (insulin like growth factor binding protein 3)
- ERO1A (endoplasmic reticulum oxidoreductase 1 alpha)
- PKM (pyruvate kinase M1/2)
- PGK1 (phosphoglycerate kinase 1)
- TBL1XR1 (TBL1X/Y related 1)
- ZNF292 (zinc finger protein 292)
- FTH1 (ferritin heavy chain 1)
- BHLHE40 (basic helix-loop-helix family member e40)
- ENO1 (enolase 1)
- LDHA (lactate dehydrogenase A)
- P4HA1 (prolyl 4-hydroxylase subunit alpha 1)
- SEPTIN7 (septin 7)
- AHNAK (AHNAK nucleoprotein)
- ANXA2 (annexin A2)
- H1-0 (H1.0 linker histone)
- WDR45B (WD repeat domain 45B)
- RLF (RLF zinc finger)
- MINDY2 (MINDY lysine 48 deubiquitinase 2)
- KMT2E (lysine methyltransferase 2E (inactive))
- B2M (beta-2-microglobulin)
- SLC25A36 (solute carrier family 25 member 36)
- DDIT4 (DNA damage inducible transcript 4)
- NPEPPS (aminopeptidase puromycin sensitive)
- LIMCH1 (LIM and calponin homology domains 1)
- RPL35A (ribosomal protein L35a)
- BICD1 (BICD cargo adaptor 1)
- RNF145 (ring finger protein 145)
- SETD5 (SET domain containing 5)
- DARS1 (aspartyl-tRNA synthetase 1)
- DDX17 (DEAD-box helicase 17)
- TXNRD1 (thioredoxin reductase 1)
- RBMS3 (RNA binding motif single stranded interacting protein 3)
- LMAN1 (lectin, mannose binding 1)
- PTBP3 (polypyrimidine tract binding protein 3)
- HELZ (helicase with zinc finger)
- TMSB4X (thymosin beta 4 X-linked)
- KRT7 (keratin 7)
- CCND1 (cyclin D1)
- KDM3A (lysine demethylase 3A)
- GNAS (GNAS complex locus)
- PSD3 (pleckstrin and Sec7 domain containing 3)
- UGCG (UDP-glucose ceramide glucosyltransferase)
- CD44 (CD44 molecule (IN blood group))
- PHIP (PHIP subunit of CUL4-Ring ligase complex)
- SCD (stearoyl-CoA desaturase)
- DSCAML1 (DS cell adhesion molecule like 1)
- MAP3K2 (mitogen-activated protein kinase kinase kinase 2)
- LOC112694756 (uncharaterized LOC112694756)
- NFKBIA (NFKB inhibitor alpha)
- ERRFI1 (ERBB receptor feedback inhibitor 1)
- TPD52 (tumor protein D52)
- MATR3 (matrin 3)
- ELF3 (E74 like ETS transcription factor 3)
- PPP2R2A (protein phosphatase 2 regulatory subunit Balpha)
- RAD51B (RAD51 paralog B)
- RAD23B (RAD23 nucleotide excision repair protein B)
- ZMYM2 (zinc finger MYM-type containing 2)
- VDAC1 (voltage dependent anion channel 1)
- NSD1 (nuclear receptor binding SET domain protein 1)
- EREG (epiregulin)
- FBXL2 (F-box and leucine rich repeat protein 2)
- PDIA3 (protein disulfide isomerase family A member 3)
- UPP1 (uridine phosphorylase 1)
- ABCC3 (ATP binding cassette subfamily C member 3)
- POU5F1 (POU class 5 homeobox 1)
- TOP2A (DNA topoisomerase II alpha)
- BIRC3 (baculoviral IAP repeat containing 3)
- ARL6IP1 (ARL6 interacting reticulophagy regulator 1)
- SKAP2 (src kinase associated phosphoprotein 2)
- U2SURP (U2 snRNP associated SURP domain containing)
- INSIG2 (insulin induced gene 2)
- BMPR2 (bone morphogenetic protein receptor type 2)
- MAP4 (microtubule associated protein 4)
- ZFHX3 (zinc finger homeobox 3)
- HMGA1 (high mobility group AT-hook 1)
- PDGFC (platelet derived growth factor C)
- POTEF (POTE ankyrin domain family member F)
- PPDPF (pancreatic progenitor cell differentiation and proliferation factor)
- KIF5B (kinesin family member 5B)
- BRWD1 (bromodomain and WD repeat domain containing 1)
- KPNB1 (karyopherin subunit beta 1)
- EGLN1 (egl-9 family hypoxia inducible factor 1)
- FBXO42 (F-box protein 42)
- TUBB (tubulin beta class I)
- PLEKHA1 (pleckstrin homology domain containing A1)
- HILPDA (hypoxia inducible lipid droplet associated)
- NDRG1 (N-myc downstream regulated 1)
- TANC2 (tetratricopeptide repeat, ankyrin repeat and coiled-coil containing 2)
- TBC1D5 (TBC1 domain family member 5)
- URI1 (URI1 prefoldin like chaperone)
- ZFP36L1 (ZFP36 like 1 zinc finger CCCH-type)
- ARID2 (AT-rich interaction domain 2)
- TNRC6A (trinucleotide repeat containing adaptor 6A)
- ANKRD28 (ankyrin repeat domain 28)
- NDFIP1 (Nedd4 family interacting protein 1)
- SFXN1 (sideroflexin 1)
- NAMPT (nicotinamide phosphoribosyltransferase)
- NUDT3 (nudix hydrolase 3)
- PNISR (PNN interacting serine and arginine rich protein)
